Organism: Homo sapiens
Source: Harmonizome dataset LINCS L1000 CMAP Chemical Perturbation Consensus Signatures
Set type: small molecule perturbation
Association: gene-small molecule associations by differential expression of gene following small molecule perturbation
Measurement: gene expression by L1000 assay

Increased expression (233):
IL37, ASCC3, SLAMF7, PLXNC1, LRRC8D, CCDC198, IL36G, UBE2J1, AGL, SKIC3, PEX5L, FKTN, TRIM22, RPS27L, RUNX1T1, PPP2CA, EIF3M, LIMK2, TSLIG3A, ANKRD27, PRND, DDX11, PHF24, UNC93A, TLR7,
IL15, LILRA1, KLK7, PNOC, NARS1, FBXW2, CRHBP, GRAMD2B, TCHH, CELF2, PTGER2, NECTIN3, PCNA, PRMT2IP, RAPGEF4, TNFRSF17, CLIC5, SPIN1, SNTB1, MYH8, PLA2G2F, FUT8, ATRNL1, FETUB, AGPAT5,
SNX29P2, AADAC, CCNA1, ALDH7A1, FUT1, LCE2B, STK4, DHCR24, OXTR, YIPF4, ITGA4, WWP1, MARCKS, FHOD3, TNNT2, TMOD2, L2HGDH, PTPRG, KHDRBS2, PPIP5K2, FAM30A, DPP4, MINDY3, ATP11B, HSPA9,
CALCR, SGMS1, UFM1, INTS13, EIF3J, ZFR, TMED7, SLC17A6, ATG3, EIF4G2, ADGRE3, IARS1, SKA1, KLK6, TAF2, XRCC4, CAPZA1, SCN11A, UBXN2B, CDH8, BRCA2, RAP1A, FRMPD4, SLC17A1, ACAA2,
CYP11A1, MKKS, EDNRB, EXOSC1, SLC38A2, CHRM3, PGAP4, DSC1, ANXA9, NOAZFP, GATA6, CLDN16, PPEF1, CEP15, PLK2, PTGER3, FRMPD1, APC, PSG3, MCF2, RTN2, ZNF146, GTF2F2, APOBEC3A, RAB3B,
GPR22, CD47, SLC34A2, UBE3A, FLRT3, VPS13A, RB1CC1, EMC2, ATXN3, RAPGEF5, CCKBR, ATP8A2, GLRA3, STK10, FANCL, OTUD4, CYP17A1, TNFSF4, SH3TC2, CHAC1, STARD13, HNRNPAB, BBOX1, FOXN3, DCHS1,
CCND1, SEC23B, PPP2R2B, KLK8, CALB1, FGL2, TFB2M, DOCK2, ABCE1, LNPEP, FNDC3A, IVD, RAP1GDS1, SECISBP2, MEX3C, MGAT2, NAA35, CYSLTR1, MAP4K5, XPO7, CHTOP, HTR1F, LDB2, SLC24A2, DMXL1,
SLC38A4, SORL1, HOXD1, PPM1B, BBS7, KLK10, ENTREP2, MACIR, NOX3, CNTNAP2, CDC14A, KCNV1, DEFB4A, SULT1C2, LRRC2, GAS2, ATP5PB, AGTPBP1, PSG4, SSR1, GAB2, VNN2, CMAS, DPYS, CSTF3,
ANGPTL3, BMAL2, TOGARAM1, IL20RA, FCGR3B, PAWR, MEST, ACSL4, NUDT15, IMPG1, PLAAT3, TAF4B, RC3H2, KHDRBS3, ALLC, CADPS, PPCDC, KRT23, PIEZO2, NR1H2, NR4A2, HSPA12A, TDO2, ST6GALNAC5, SEL1L,
ZZZ3, TCP11L1, CXCR2, IZUMO4, CDKL1, IBTK, RALGPS2, HSD17B1

Decreased expression (195):
SLC26A10P, MDK, SNTA1, RAMP1, HGSNAT, GALNT12, TCIRG1, CBFA2T2, MSX1, RSPH14, NINL, POR, MGP, PLTP, SULT1A2, HIP1R, DLX5, TAFAZZIN, GPR162, CD9, ASIC4, PLXNA3, CTSB, DEXI, ST14,
PLCG1, BBOF1, INPP5J, BMP8A, SULT1A1, G6PD, SNX6, ZFHX2, PCSK1N, ALOX15, MZT2A, RALGDS, RALY, IBSP, TIMP4, GALNS, ATP6V1F, KLHL22, CRIP1, ZNF467, EYA1, IFT52, SPAG11B, NMB, SOD1,
CD1C, PIK3IP1, LRP1, CXCR3, STARD3, LRRC23, SEMA4F, GLUL, FGD1, CIB1, DCTN2, BMX, LZTFL1, SLC22A5, CA8, ZNF785, IFT122, PRAME, GSDMB, DLX6, DYNC1I1, SH2D1A, KAZALD1, ESPL1, FAM120C,
FAM114A1, SPACA9, BMP1, PIGT, ASB13, KIF22, FURIN, TRAPPC9, PRR14, NCAPH, TIMP2, NDUFB11, LUC7L, MNX1, TCN2, COL9A3, VPS9D1, CCDC88A, PLP2, ZNF771, TSNAXIP1, GJA4, TTLL3, PDK2, MXRA7,
RAB26, STXBP1, ARF5, COL11A2, STK39, VPS4A, NCAM1, APBA2, LZTR1, AP1B1, CYP2F1, CD1A, TIMM17B, SEMA6C, TPPP, GNAZ, ZSWIM8, CLDN7, ICA1, TXNRD3, NALF2, HOXD11, CSNK1D, GGT5, MAP3K7,
FGFR3, CRYL1, A4GALT, SERPINB6, FUCA1, FLRT1, KLRC3, PBX1, MMP14, ZNF76, RNFT2, UCHL1, C1QL1, WRAP53, MRTFB, RETREG1, DIP2C, GPS1, CAMP, BCL7A, PARP12, PHF8, EGLN1, DYNLRB1, ACACB,
ERCC3, ACE, GALNT11, ZNF767P, CDK5, LOC155060, CYBRD1, CPE, ACP5, CLSTN1, ARHGEF4, PACRG, RAB13, SLC35A1, CHMP1A, KIF5C, CROCCP3, ANGPTL2, ATP12A, MIR9-1HG, RHPN1-AS1, LYRM9, CYB5R3, H2AC13, SNF8,
MAGEB2, COPZ2, POLE, CD52, H1-10, MKS1, CS, RPL34, UCKL1, PHKA1, VPS11, CTDSP2, NKIRAS2, APOE, EFEMP1, CRTAP, POM121L9P, BTRC, CDK10, KDM7A

Gene list: BRD-K13110820
